MRE-269
Homo sapiens, Harmonizome dataset LINCS L1000 CMAP Chemical Perturbation Consensus Signatures

Set type: small molecule perturbation
Association: gene-small molecule associations by differential expression of gene following small molecule perturbation
Measurement: gene expression by L1000 assay

Increased expression (1):
PLSCR1
